Organism: Homo sapiens
Source: Enrichr library L1000 Kinase and GPCR Perturbations
Set type: genes differentially expressed after knockdown, knockout, mutation or overexpression of the named gene
Resource: https://clue.io/

Up-regulated or higher (300):
COPZ1, GPR45, MED9, SLC26A2, ATRX, CIB2, ATP10B, CLTC, KIFC3, AGO4, NAG18, HEXA-AS1, GNAT3, VPS39, STXBP6, TCF12, ZNF287, KDM4C, PATZ1, IFNA2, ADAM22, HEBP1, FOXD2, MINDY3, NEUROG3,
ZNF384, PART1, IFNA6, REG1CP, TMED10, USP32, UTP14A, RPA1, PHF7, AANAT, TGFBRAP1, RBM17, DHX8, HCG4B, BBS9, SMR3A, RRP8, PRLR, ANAPC2, MAP3K13, WDR33, TRIM5, LOC57399, BAZ2B, PF4V1,
EDEM2, GOSR2, SPACA1, ZNF280B, EPHB2, RGS12, LINS1, TUBGCP4, MKRN3, SLC15A1, IKZF1, CDKL3, ZBTB14, F2RL2, CDKL1, IZUMO4, ADGRE5, PREP, USP7, PITPNM3, SNRNP200, SATB1, NIPAL3, FARP2, DAPK2,
LOC646934, YBX2, PARP11, RFC1, ZBTB7C, MLXIPL, BTN2A2, MBOAT7, UBXN1, ATXN3, ASCL2, AFF3, PHF20L1, CANT1, SUCLG1, FRK, AFF2, IVD, MYO10, RAB31, DCAF13, LRCH1, KCNA4, TCTN3, TBL1Y,
FAT1, OCRL, XYLB, RPAP1, THOC5, GCC1, RPS19, PPWD1, DEPDC5, RFX3, VWA7, CYP2U1, IGF2R, ADPRM, JMJD6, SLC24A1, BTBD7, AMBRA1, SIRT4, ANKRD40CL, DECR1, TSKS, ZNF460, MSRA, MYBPC3,
FMO6P, DNASE2B, NCOR1, LOC100131510, NDUFS3, LOC441204, TNKS, ZNF549, DNAJC28, HAAO, TTC21B, TRIP6, LOC339290, ARHGEF10, RPS10, B3GNT4, DPF3, BTNL3, EEF1A1, FOXN3, PDE6C, RAB40AL, TAS2R14, ZFP2, THTPA,
KLHL18, PSG11, AKAP13, DNAJC4, TDRKH, NRTN, RAB9BP1, ZCWPW1, RPL3, VENTXP1, MORC1, FBXO22, WNT3, ARNT, PGAP2, RNLS, KIF24, REPS1, LOC282997, ARB2A, IL5, PROS1, CADM4, HLA-DMB, IL3,
ZNF280A, PPFIBP2, ALPI, KCND3, MLLT11, CDK7, TACR1, MAP4K4, NIPBL, RASGRF1, AP4E1, NGDN, HDGFL3, GABRG3, TLCD3A, RPS18, PSPN, SUGP1, STAMBPL1, ZNF586, STIMATE, LOC100287483, MUL1, CPLANE1, FIS1,
P2RX3, IFT38, VPS33A, RORB, NUMA1, SCAND2P, ZKSCAN5, EMC7, NRXN3, RTF1, ZNF510, PPIA, SHCBP1L, ZNF337, LRP6, ELAC2, GAB1, RBMXL2, C2orf42, CELSR1, MYOD1, CT55, PSMB1, PLAG1, RPL41,
NOTCH1, MTNR1B, CD7, ABO, SLC22A14, NFX1, ELOB, NUP133, GALK2, AQR, BMS1, SNTG2, RBFOX2, IL4, SCAPER, CSTPP1, PDZD7, P4HB, ZNF211, ERC1, SEMA3D, COPB2, SLC9A7, CADPS, HAND2-AS1,
TMLHE, MYCBP2, DHX58, PLA2R1, LIPA, VAV3, IKBKE, GSG1, GP5, TIAM1, MID1, TUBA8, LMX1B, PEX11A, RAB11FIP2, CHMP2A, RBKS, TLX1, ZSCAN2, ITGB3, CPVL, C5AR2, DHDDS, TAPT1, ID2B,
RNPS1, CASS4, PRG4, CTCF, ADARB2, GRM7, PSG1, LIG3, OR6A2, THPO, DAB1, MTMR8, PDE3A, PHF8, GCNT4, GATB, SMR3B, MAP2K5, IFI35, SPATA1, PCNX2, SPATA6, CNTNAP3B, KCNIP1, MFAP1

Down-regulated or lower (300):
ABCD2, ACAP2, ACVR1B, ADAM12, ADAM30, ADAMTS2, ADAMTSL4, ADCY10, ADD2, ADGRA2, ADRA1D, AGFG1, AGRN, AIRE, ALX4, ANKS1B, ARR3, ART4, ASIP, ATF7, ATOSB, ATP6V0A2, ATXN2L, AURKA, AVP,
AVPR1A, BIRC5, BMP4, BRCA2, BRF1, BRS3, BUB1, C13ORF41, CACNA1F, CACNA1I, CAMSAP1, CASR, CAST, CBX8, CCDC33, CD3E, CDC20, CDCA8, CDH9, CENPA, CFAP46, CFAP74, CHD2, CHRNE, CLCN1,
CNGB1, COL19A1, CPNE6, CRISP1, CRX, CRYBA4, CRYBB2, CRYGA, CTAGE11P, CYP19A1, CYP4A11, DBH, DCAF15, DCAKD, DDR1-DT, DENND2D, DGCR5, DIPK2B, DKFZP434A062, DRC4, DRD3, DRD4, DUS2, DUSP21, E2F1,
E2F4, EBNA1BP2, EDA, EEF1AKMT2, EFCC1, EFNA2, EIF4EBP2, EIF5, ELOA2, ENTPD2, EPO, ETV3, FAM110D, FAM182B, FBXL18, FGF16, FGF22, FOXE3, GABRQ, GALR1, GAS8-AS1, GGTLC2, GJA5, GJC2, GLP1R,
GLRA2, GLRX3, GML, GNAT1, GPATCH4, GPR12, GPR25, GPR52, GRIK3, GRIK4, GRIN1, GRIN2B, GRM1, GSTK1, GTSE1, GUCA1B, H2AC4, H2AX, H2BC13, H2BC7, H4C4, HAP1, HEYL, HJURP, HRH3,
HTR1E, HTR6, ICMT, IDUA, IFNW1, IGHG1, IHH, IKBKG, IL25, IL36R, INHBC, INPP5E, INSRR, IQSEC2, ITGAE, ITGB1BP1, ITSN2, KCNIP2, KCNJ4, KIF2C, KIFC1, KLF8, KLK15, KRT32, KRT33A,
KRT33B, KRT37, KRTAP5-9, KSR1, LBR, LFNG, LILRA5, LIMK1, LOC145678, LRIT1, LRP1, LRRC37BP1, LY6G6E, MAP2K7, MAP3K10, MAPK11, MASP2, MED25, MIER2, MINK1, MLLT10, MNMIP1, MOGAT2, MVK, MYCBP,
MYOZ3, NBPF10, NCR2, NHERF2, NKX2-8, NPHP1, NRF1, NRSN2, NUDT7, NYX, OPN1SW, OPRL1, OR10J1, OR1F2P, OR52A1, OR5I1, OR7A17, OSGIN2, OTUD7B, PACS1, PAK6, PAX7, PCNA, PDGFB, PER2,
PGP, PHF2, PIH1D1, PIK3R2, POLR2C, POM121L9P, PON1, POU6F1, PPARA, PPFIA2, PPP2R1B, PPP2R5A, PPY2P, PRDM16, PRDM9, PRKAG2, PTPN1, PTPRN, PYCR1, RAD51D, RASSF7, RECQL5, RGR, RGSL1, RHEB,
RNF40, RPAIN, RPL23A, RPL39, RPL7A, RPLP1, RPS15A, RPS27, RPS3A, RPS6, RS1, RTEL1, S100A13, SEC14L3, SEC14L4, SEMA6B, SHH, SLC25A13, SLC25A20, SLC25A30, SLC49A3, SLC5A2, SLC66A3, SMC4, SMNDC1,
SNX4, SOCS3, SPART, SPATA6L, SPDEF, SPMAP2, SSX7, STK38, SYDE1, SYNGR4, SYT5, TACR3, TAOK2, TARBP1, TBC1D2B, TBR1, TCP10L3, TDRD1, TECTA, TEX10, TFDP3, TMCO1, TMEM109, TP73, TRADD,
TRBV10-2, TRIM17, TRIM46, TRPA1, TSSK1B, TUBGCP2, UBE2A, UBE3C, UCP3, USP19, VAC14, VN1R1, VPS26C, WDR55, WDR62, WNT6, YIF1B, ZC3H7B, ZER1, ZFP36, ZFR2, ZNF221, ZNF324B, ZNF343, ZNF783

Gene list: PPARG knockdown 96h HT29
